Set: CPC014 HCC515 6H-s1035-10.0
Species: Homo sapiens
Database: Enrichr library LINCS L1000 Chem Pert
Set type: genes differentially expressed after treatment with a drug or compound
Resource: https://clue.io/

Up-regulated or higher (37):
- ADCY2 (adenylate cyclase 2)
- AKR1B1 (aldo-keto reductase family 1 member B)
- AMDHD2 (amidohydrolase domain containing 2)
- ARL4C (ARF like GTPase 4C)
- ARL6IP1 (ARL6 interacting reticulophagy regulator 1)
- ASRGL1 (asparaginase and isoaspartyl peptidase 1)
- ATP2B1 (ATPase plasma membrane Ca2+ transporting 1)
- C2CD5 (C2 calcium dependent domain containing 5)
- CA4 (carbonic anhydrase 4)
- CALU (calumenin)
- CCR9 (C-C motif chemokine receptor 9)
- CD44 (CD44 molecule (IN blood group))
- CDH3 (cadherin 3)
- CHD7 (chromodomain helicase DNA binding protein 7)
- DCTN5 (dynactin subunit 5)
- FAM149B1 (family with sequence similarity 149 member B1)
- FAM153A (family with sequence similarity 153 member A)
- FGD1 (FYVE, RhoGEF and PH domain containing 1)
- GRM4 (glutamate metabotropic receptor 4)
- HDAC6 (histone deacetylase 6)
- HNF4G (hepatocyte nuclear factor 4 gamma)
- HSD17B11 (hydroxysteroid 17-beta dehydrogenase 11)
- HTR5A (5-hydroxytryptamine receptor 5A)
- IGF1R (insulin like growth factor 1 receptor)
- KIF5C (kinesin family member 5C)
- LOC220594
- NOS2 (nitric oxide synthase 2)
- NOX4 (NADPH oxidase 4)
- RBPMS (RNA binding protein, mRNA processing factor)
- REX1BD (required for excision 1-B domain containing)
- SH3BP5 (SH3 domain binding protein 5)
- TARBP1 (tRNA guanosine 2 -O-methyltransferase TARBP1)
- TCF3 (transcription factor 3)
- TFAP2A (transcription factor AP-2 alpha)
- TRIM13 (tripartite motif containing 13)
- URI1 (URI1 prefoldin like chaperone)
- UTP14A (UTP14A small subunit processome component)

Down-regulated or lower (52):
- OGDH (oxoglutarate dehydrogenase)
- FAM135A (family with sequence similarity 135 member A)
- APMAP (adipocyte plasma membrane associated protein)
- BAX (BCL2 associated X, apoptosis regulator)
- KLHL9 (kelch like family member 9)
- MELK (maternal embryonic leucine zipper kinase)
- EPHA3 (EPH receptor A3)
- IPO13 (importin 13)
- DSP (desmoplakin)
- NOLC1 (nucleolar and coiled-body phosphoprotein 1)
- KCNH6 (potassium voltage-gated channel subfamily H member 6)
- NAV2 (neuron navigator 2)
- CDC14B (cell division cycle 14B)
- PLEKHH3 (pleckstrin homology, MyTH4 and FERM domain containing H3)
- LHCGR (luteinizing hormone/choriogonadotropin receptor)
- ARTN (artemin)
- ELK4 (ETS transcription factor ELK4)
- CTRB2 (chymotrypsinogen B2)
- MBNL1 (muscleblind like splicing regulator 1)
- FGA (fibrinogen alpha chain)
- HLA-DRA (major histocompatibility complex, class II, DR alpha)
- ETF1 (eukaryotic translation termination factor 1)
- XK (X-linked Kx blood group antigen, Kell and VPS13A binding protein)
- AGL (amylo-alpha-1,6-glucosidase and 4-alpha-glucanotransferase)
- ERG (ETS transcription factor ERG)
- PTPRC (protein tyrosine phosphatase receptor type C)
- CD8B (CD8 subunit beta)
- TMEM230 (transmembrane protein 230)
- TGM1 (transglutaminase 1)
- CYP2E1 (cytochrome P450 family 2 subfamily E member 1)
- DSG2 (desmoglein 2)
- BRAP (BRCA1 associated protein)
- EPB41L1 (erythrocyte membrane protein band 4.1 like 1)
- BICD2 (BICD cargo adaptor 2)
- CALM1 (calmodulin 1)
- IFT122 (intraflagellar transport 122)
- AOX1 (aldehyde oxidase 1)
- MOG (myelin oligodendrocyte glycoprotein)
- ATF5 (activating transcription factor 5)
- PCM1 (pericentriolar material 1)
- LDLRAP1 (low density lipoprotein receptor adaptor protein 1)
- DRD1 (dopamine receptor D1)
- ENPP1 (ectonucleotide pyrophosphatase/phosphodiesterase 1)
- PYCR3 (pyrroline-5-carboxylate reductase 3)
- GNL3L (G protein nucleolar 3 like)
- NRG1 (neuregulin 1)
- CDC14A (cell division cycle 14A)
- CREB1 (cAMP responsive element binding protein 1)
- DTNB (dystrobrevin beta)
- LDOC1 (LDOC1 regulator of NFKB signaling)
- GMNN (geminin DNA replication inhibitor)
- CDK16 (cyclin dependent kinase 16)
